# Diethanolamine-620 mg/kg in Water-Rat-Kidney-3d

Organism: Rattus norvegicus
Source: Enrichr library DrugMatrix
Set type: genes differentially expressed in rat or human cells and tissues after a compound
Resource: https://ntp.niehs.nih.gov/drugmatrix/

Up-regulated or higher (407):
Aadat, Abhd14b, Acadvl, Acd, Adi1, Adora3, Adprs, Adss2, Agrn, Aif1, Aifm1, Akr7a3, Akt2, Aldh3a2, Aldh6a1, Amfr, Anapc15, Anapc2, Anapc5, Ankmy2, Anp32e, Anxa5, Apobec1, Araf, Arf4,
Arf5, Arid2, Arl8b, Atad1, Atp1b3, Atp5f1d, Atp5mc2, Atp5mc3, Atp6v1a, Atp6v1c2, Baat, Bach1, Banf1, Bcap31, Bckdk, Bgn, Bkgd, Bsg, Bsnd, Btbd1, Btbd2, Btf3, Bzw1, C10h1orf35, C13h1orf115,
C13h1orf116, C17h6orf62-ps1, C1qa, C1qbp, C1qc, C20h6orf136, Calm3, Camta2, Canx, Cavin3, Cbx5, Ccdc47, Ccl6, Ccni, Cd53, Cd74, Cdh1, Cdk19, Cela1, Chd7, Chst10, Cib1, Cisd1, Clcn1, Clcnka,
Clec4a3, Clic2, Cln6, Clp1, Cltc, Cmpk1, Cndp1, Cnpy3, Coa5, Col4a1, Col4a5, Copa, Copb2, Cotl1, Cox5a, Crtap, Cryab, Cstb, Ctbp1, Ctdsp1, Cul3, Cuta, Cxcl12, Cyb5a, Cyp51,
Dcn, Dcph1, Ddx27, Degs1, Dek, Dennd5a, Dgkg, Dnaja2, Dohh, Dpp7, Dusp7, Dync1i2, Eef1b2, Eef1g, Eif3g, Eif4e2, Emc3, Emc6, Epcam, Ezr, Fam111a, Fbln5, Fbxo9, Fbxw11, Fcf1,
Fcgr3a, Fhl2, Fmo1, Fst, Fundc1, Fuom, Furin, G0s2, Gabarap, Gars1, Gatm, Gclc, Gdi2, Glmp, Glul, Gnb1, Golga7, Gpx3, Grn, Gstp1, Guk1, Hadhb, Hand1, Hcfc1r1, Hdac6,
Hfe, Higd2a, Hipk1, Hk1, Hmga2, Hmgn1, Hmgn3, Hnmt, Hp1bp3, Hprt1, Hypk, Iah1, Id3, Igfbp3, Inmt, Irf9, Ivns1abp, Kansl2, Kansl3, Kcna2, Kcnt1, Kdelr1, Kgd4, Kiaa1191, Kif21a,
Pnp, Kmt2b, Kmt5a, Lad1, Lamtor1, Ldhb, Lgals3bp, LOC100910973, LOC120102456, LOC685548, Lrpap1, Ltbp4, Lypla1, Lyz2, Macir, Maf, Maf1, Mag, Mal2, Map2k1, Mapk8ip1, Mat2b, Mbd3, Mbtps1, Mdh1,
Mdh2, Me1, Mecom, Mgat3, Mgll, Mgp, Mgst1, Micos10, Mif, Minpp1, Mllt6, Mpnd, Mpp1, Mrfap1, Mrpl10, Mrpl16, Mrpl17, Mrpl43, Mrps12, Mrps16, Mrps18b, Mrps24, Mrps5, Msrb1, Mtch2,
Mtmr6, Myh9, Naaa, Nap1l4, Ndufa3, Ndufaf8, Ndufb10, Ndufb11, Ndufb5, Ndufs7, Nedd4, Ninj1, Nit1, Nlgn2, Nme1, Nme3, Nnt, Nop53, Npm1, Nr0b2, Nr2f2, Nubp1, Nudt4, Os9, Oxa1l,
Pabir1, Papss1, Pbld1, Pcbp1, Pccb, Pck1, Pecr, Perp, Pfdn1, Pkd2, Pkig, Pklr, Plac8, Plau, Plbd2, Plekha1, Plekhb2, Plod2, Plpp2, Pmm2, Pole4, Polr1c, Polr2i, Popdc2, Ppp1ca,
Ppp1r14a, Ppp1r1a, Ppp1r1b, Ppp2ca, Ppp2cb, Ppp2r1b, Prc1, Prdx1, Prelid1, Prpsap2, Prss8, Psma1, Psmd2, Psmd3, Psmd5, Psme2, Ptgds, Ptpn18, Puf60, Pyroxd2, Rab11b, Rack1, Rad23b, Rap1gap, Rbbp7,
Rere, RGD1561181, Rhoa, Rhog, Rnasek, Rnf10, Rnf114, Rnf181, Rnf5, Rnls, Rnpep, Rock2, Rpl12, Rpl23, Rpl29, Rpl39, Rps11, Rps15, Rps19, Rps3a, Rraga, RT1-Da, Rtl8a, Sccpdh, Scoc,
Sdcbp, Sdhb, Sdhd, Sec11a, Sec31a, Selenop, Septin4, Serp1, Sert1, Sf3b2, Sfr1, Shisa5, Slc19a1, Slc22a1, Slc37a4, Slc48a1, Slc6a12, Slc6a18, Slpi, Smad5, Smpd1, Snn, Snw1, Snx3, Sostdc1,
Sparc, Spon1, Spp1, Sptbn1, Src, Srsf11, Srsf5, Stard7, Stmn1, Stx7, Sult1c2a, Sumo3, Syncrip, Sypl1, Tacr1, Taldo1, Tceal9, Tcp1, Tff3, Thada, Timm17a, Timm8a1, Tln1, Tmem134, Tmem147,
Tmem176a, Tmem205, Tmem50b, Tmt1a, Tns1, Tomm22, Tpm4, Tprg1l, Tpt1, Tram1, Trappc1, Trim28, Tsen34, Tspan3, Tubb4b, Tubb5, Tyrobp, Ube2l3, Ube2z, Ubqln1, Unc5a, Usp5, Vamp2, Vdac2, Vps29,
Wbp2, Wdr83os, Wls, Ybx3, Ypel3, Ywhag, Zc3h7b

Down-regulated or lower (193):
Gclm, LOC103690178, RGD1565157, Wdfy1, Prph, Mcrip2, Gamt, Acadm, Trak1, Rbp1, Hspe1, Gc, Rbis, Ivd, Purb, Mccc1, Gnmt, Gucy1b2, Cmbl, Pdia3, Itm2c, Ldhal1, Calb1, Tgoln2, Pgcka1,
Dram2, Depp1, LOC690109, Flna, Tgm2, Secisbp2l, Atp5pb, Aspa, Sar1b, Pacc1, Pitpnb, Crym, Acaa2, Slc3a1, Fyttd1, Jtb, Use1, Alas2, Ibsp, Nfib, Upb1, Ndel1, Mpst, Igfbp5, Fam120a,
Sesn1, Prodh2, Rpl32, Hdip1, Cops2, Cd63, Mtarc2, Zfp36, Gsta3, Atp5mc1, Lactb2, Ddc, G6pc1, Slc16a1, Scnm1, Ankrd13c, Xylb, Hspa5, Ahcy, Retsat, Egf, Dcxr, Plec, Son, Trappc6a,
Btg2, Lrp2, Pnrc1, Uqcrc2, Defb1, Fth1, Pxmp2, Atp5f1a, Irak1, Rida, Espn, Kank1, Ndrg1, Xpo7, Gsta2, Rps17, Pdcd6ip, Mrpl28, Washc3, Apoe, Cdc50a, Dyrk2, LOC302085, Urod, Eif5,
Acta2, Rfc1, Ltap1, Slc22a12, Ndufb8, Cox7b, Abhd14a, Eln, Pfdn5, Nme2, Haao, Slc25a30, Slc4a4, Fxyd2, Txn1, Anxa1, Trim35, Eci3, RGD1564906, Thnsl2, Fos, Grhpr, Hrg, Txnip, Stt3b,
Zfp36l1, Pts, Bckdhb, Pah, Klc1, Mxd4, Nit2, Irf2bpl, Hnrnpm, Fahd2a, Rab17, Cbs, Naxd, Stat3, Pgk1, Pmpca, LOC494529, Khk, Diaph1, Wbp1l, Fibp, Slc25a25, Sod1, Atp2b1, Klk1b3,
Ndufv2, Slc22a18, Nat8f3, Cdhr5, Gchfr, Bri3, Chd1l, Uqcrh, Nedd8, Acy1, Ces1c, Apcs, Timm10, Psph, Tpm2, Ephx2, Ran, Ifrd1, Ripk4, Bag3, Rpsa, Tagln, Chchd3, Enpep, Anpep,
Atp5mf, Comt, Spp2, Ncbp1, Mrpl18, Tfrc, H1f0, Cisd3, Dao, Tst, Cltrn, Glod5, Pcca, Dnajc15, Pdzk1ip1, Tsc22d1, Etnk1, Osgin1
